# CRCGN012_HEPG2_24H:A04

Organism: Homo sapiens
Source: Harmonizome dataset Carcinogenome Chemical Perturbation Carcinogenicity Signatures
Set type: small molecule perturbation
Association: gene-small molecule perturbation associations by differential expression of gene following small molecule perturbation
Measurement: gene expression by L1000 assay

DMSO perturbation at 24 h in HEPG2 (Carcinogenome)

Increased expression (30):
- IKBKE (inhibitor of nuclear factor kappa B kinase subunit epsilon)
- INPP4B (inositol polyphosphate-4-phosphatase type II B)
- CARMIL1 (capping protein regulator and myosin 1 linker 1)
- PPARG (peroxisome proliferator activated receptor gamma)
- NOTCH1 (notch receptor 1)
- PNKP (polynucleotide kinase 3'-phosphatase)
- EPHB2 (EPH receptor B2)
- CIAO3 (cytosolic iron-sulfur assembly component 3)
- MLLT11 (MLLT11 transcription factor 7 cofactor)
- STK10 (serine/threonine kinase 10)
- STIMATE (STIM activating enhancer)
- CASP2 (caspase 2)
- PAF1 (PAF1 component of Paf1/RNA polymerase II complex)
- CHMP6 (charged multivesicular body protein 6)
- GNAI1 (G protein subunit alpha i1)
- ADRB2 (adrenoceptor beta 2)
- SMARCD2 (SWI/SNF related BAF chromatin remodeling complex subunit D2)
- ANO1 (anoctamin 1)
- CEBPD (CCAAT enhancer binding protein delta)
- IKZF1 (IKAROS family zinc finger 1)
- KCNK1 (potassium two pore domain channel subfamily K member 1)
- SOCS2 (suppressor of cytokine signaling 2)
- PRKCH (protein kinase C eta)
- PMM2 (phosphomannomutase 2)
- GPER1 (G protein-coupled estrogen receptor 1)
- ADAT1 (adenosine deaminase tRNA specific 1)
- MYBL2 (MYB proto-oncogene like 2)
- TIAM1 (TIAM Rac1 associated GEF 1)
- RXYLT1 (ribitol xylosyltransferase 1)
- KIF20A (kinesin family member 20A)

Decreased expression (18):
FAIM, CD320, DHRS7, CDC20, HSD17B11, OXA1L, CDC25B, DNM1L, MAPK13, CCNB2, MAP7, HMGCS1, CASP7, MTERF4, USP6NL, RAI14, SCFD1, DUSP11
